CPC012 VCAP 24H-BRD-K88964386-10.0
Homo sapiens, Enrichr library LINCS L1000 Chem Pert

Set type: genes differentially expressed after treatment with a drug or compound
Resource: https://clue.io/

Up-regulated or higher (19):
NRF1, IRF1, HUS1, ARHGAP33, KRIT1, CREBBP, IFT81, ADRA1A, DIPK2B, ITCH, CRHR1, XK, HBB, GOLGA2, KDM5B, TM9SF2, LRPAP1, IL16, TGM1

Down-regulated or lower (9):
APOC4, ASGR2, ATG3, BRCA2, CDC14B, DYNC2LI1, ENPP1, HLA-DRA, OXA1L
